Organism: Homo sapiens
Source: CytoSig, expression response to cytokine treatment

Most responsive genes, best first:
1. Up: PLXNA2, CXCR4, MGST2, PLCE1, TNC, PRDM1, MANEA, PTPRM, ENC1, PDK1, CCDC92, ADAM19, TMOD1, VAMP8, SEMA5A, AHNAK, CYP1B1, SERPINE2, MCC, AGL, SOAT1, DUSP4, ARL4D, IER3, PERP, BTG2, SMARCD3, LY6E, ANKRD6, DUSP10, TMEM123, MATN3, HGSNAT, TAGLN2, NFKBIA, ARID5B, ACOX3, BMPR2, NEK7, MRC2, MLYCD, YPEL5, SYNJ1, HEG1, RARB, DERA, BCAR3, NRP1, KLF6, SERINC3, YAF2, ITGAV, TMEM135, HEBP2, CACNB3, PPFIBP1, DNAJC15, SSBP3, ATP2B4, NETO2, CTSV, COL6A2, PCBP4, ALAD, SMPD1, UBL3, B4GALT1, HHAT, KIFAP3, CEP55, ALDH3A2, GSTO1, SERTAD2, EFEMP2, ASXL1, CYP27A1, DIAPH2, SMYD2, TIPARP, ANXA2, SLC35A3, MAGED2, GCNT1, NRIP1, SNX16, SERINC1, CD99, PGM1, CDC42EP4, GLS, ABCC4, RAP2A, SYNM, CAMKK2, COL5A1, GADD45A, ZBTB10, FSCN1, INPPL1, TRIP10, PLSCR1, TP53BP2, DDAH2, RALB, SPRED2, RAI1, IL13RA1, NDRG4, LZTS1, DCTN3, PNRC1, ARMC7, TBC1D12, APOC1, GATM, ZEB1, MAP3K1, RGS16, SLC36A1, ZBTB40, RBMS1, CELF2, TBL1XR1, PORCN, RRAGB, MID1IP1, TNFSF4, ANKMY2, LBH, LAPTM4B, CEP70, TDRD7, B4GALT4, NDUFB3, ZNF432, ZMIZ1, MOSPD1, CBFB, TAF9B, CLIP1, SRR, CTSB, APAF1, FERMT2, TPST1, CLTB, RCAN3, PELI1, HELZ, PGAP1, DUSP5, MEGF9, KLHL28, NFAT5, CALCOCO1, ARL6IP1, NR3C1, B3GNT2, KANSL1L, KDM3A, NCOA6, TBL2, TTC30A, TBC1D19, ATP8A1, ZNF614, SLC16A5, CLIP4, ARF5, FKBP9, FAM214B, ATP6V1B2, AGPAT3, AGPAT4, EHHADH, THBS3, STIL, ITGB5, S100A13, LIG4, TOM1L2, CHFR, PKP2, NDRG1, CERS6, LNPEP, CTSO, ABCA1, ARHGAP10, ACTR10, WDR44, MYO1B, SLC7A6, ZNF428, SOS2, LAMB1, IFT22, MLLT11, PCTP, SOCS6, INPP4A, TUBB2A, CHD3, CITED2, PPP1R15A, DCTN6, LRP10, SECISBP2L, JUND, USP3, PIK3CB, TMSB10, CLDND1, RNF11, ATP2B1, CETN2, NPEPPS, CAPNS1, PLXNA3, CTSZ, BACE1, HSPB1, RAP1GDS1, MDK, PRSS23, NCOA4, TERF2IP, GPSM2
2. Down: SAMHD1, SCG5, PHC1, ZNF589, POLR3G, AASS, MOCOS, OSBPL10, CHAC1, SLC38A4, VASH2, PSMB8, TERF1, MFGE8, MYO1E, JADE1, TBC1D4, FABP3, GALNT3, PPM1B, SLC25A12, LRRC8D, PIM2, PDGFA, USP9X, SLC29A1, THBS4, PYGM, CYFIP2, ALDOC, SEPHS1, CYB5A, STXBP1, METTL8, ETV1, WDR12, RMND5B, TBC1D8, LRIG1, NRIP3, NAAA, MT1F, FGFR1, FZD7, NQO2, FOXN3, UGP2, BTN3A2, ATP2A3, FAM131B, RCL1, POR, SLC39A14, TAF4B, TRIB2, MTHFD1, PEBP1, MT1X, JARID2, NMI, LITAF, NID1, MANSC1, TAP2, DCAF17, URB1, MYBBP1A, CEBPZ, RRS1, LYN, PAK1, PCK2, MYLIP, GIPC2, RAD51AP1, IDH2, EXOSC2, POLR1B, MCM4, TP53, FHL1, ALDH1B1, USP32, TXNIP, MMP24, ABCC1, PLPP3, C1S, DSCC1, GNPTAB, PITPNC1, HK2, FGFR4, HDAC9, COL1A1, PARP12, ZNF682, ACSL3, TUBA4A, DHX35, SCD, SLCO3A1, COA7, SRM, ANKRD28, TKT, NOTCH1, LGALS3BP, PARP1, HK1, MAP3K12, C1R, TFE3, BUB3, MCM3, PCOLCE, GPR137B, NDUFAF7, PRPS2, MTHFD2, SHMT2, THBS1, SACS, COQ3, PIAS2, PER3, TOX, MCCC2, WDR4, CUL1, PHLPP1, PAK1IP1, HPRT1, AMD1, IGFBP4, NOL6, TSR1, SLC7A11, CAD, TXLNG, TAPBP, SCPEP1, ADORA2B, PSAT1, JMJD1C, RIF1, RAI14, APH1B, USO1, GYG1, ZSCAN2, IMPDH2, MCM7, MRPS27, RCN3, PHLDA1, CHN1, EXOSC7, NAT10, HIVEP2, RPS24, GDAP1, DEPTOR, HEBP1, CDC7, TDRKH, NOP16, MRS2, GNA12, RRP1B, CDK14, TRAP1, POLR1E, DUT, PRKAR1B, PCSK5, NOLC1, PTGER2, POP7, ASNS, TRIP13, CELSR2, CYBRD1, PRPS1, METTL3, NLE1, LONP1, TIMM8A, SLC2A1, SAR1B, CHST7, THUMPD2, LRPPRC, SRPK1, PLCXD1, DPH2, FAM216A, FAM98A, TRIM14, RAB29, STX6, NUP205, ARHGEF6, PRKCA, SAV1, DPP4, PALB2, ADAM23, ATIC, WDR43, IER2, SEC24D, POLR3K, TRAF3IP2, TSEN2, MT2A, BTN3A1, METTL7A, LHPP, LARS2, ITPR3, DDB2, WDR3, NIP7, OXCT1, MED14, PROSER1, FAM135A, FASTKD2, PDPR, RPA2, AKR1A1, ARG2, ABCE1, NPTX1, GOT2, MLEC, ZNF322, DAZAP1, ZNF195, EDEM2, GPI, HIP1, PIP4K2A, PPIP5K1, TMEM120B, CCDC6, TRIB3, VCL, TMX1, FOXN2, ZNF202, CABYR, GGCT, DNMT1, LTA4H, SYT11, NEDD4L, ISG20L2, NUP155, WDR46, MRPL2, UBR5, XYLT2, ELL3, DET1, PLK4, CD9, MAPKAPK5-AS1, DOCK5, TFB2M, SNRPB

Cytokine: Activin A